Organism: Homo sapiens
Source: BioGRID ORCS
Library: Human CRISPR Library v.1.1 (CRISPRn, knockout, Cas9)
Format: Pool, negative selection
Genes scored: 17995
Analysis: BAGEL
Hit criterion: Score.1 (Bayes Factor) > 0.0
Study: Behan FM (2019), PMID 30971826

Hits (1475):
UPF2, UBL5, SNRPG, SNRPE, SNRPA1, SMU1, SF3B3, RPS3, RPS28, RPS14, RPL5, RPL34, RPL32, RPL30, RPL27A, RPL21, RPL18A, RPL11, RGPD6, RBMX, RAN, PSMB3, PSMA6, PRPF38A, PPWD1,
PPIA, PHB2, PFDN6, PCNA, NDUFC2-KCTD14, MAT2A, LCE1E, H2BC15, H2BC7, GTF2B, FAM86B1, DTL, DHX9, CDC27, BCL2L2-PABPN1, DDX56, SARS1, ATP6V0C, RPL37A, RPS20, PRPF4, MFAP1, POLR2A, RPL12, WDR33,
SF3B6, CSE1L, RPS21, RPL31, RPS23, NUTF2, RPL10A, TYMS, PLK1, DARS1, NUP160, ATP6V0D1, SNRPD3, RPL13, ORC6, PSMA3, SRP54, PRPF19, NEDD1, XAB2, CCND1, RBX1, RPL6, ATP6V1A, SNRPD1,
SPC24, RPS12, CCT6A, ERH, XRCC6, UBE2D3, SF3B5, ANAPC1, POLD1, SNU13, RPS7, RPL3, DHFR, RPS15, TTC1, HNRNPL, THOC2, SRP19, RPL36, MAD2L1, RPF2, RPL8, EPRS1, COPB2, SOD1,
KIF11, IGBP1, LTO1, PRELID3B, VCP, PHF5A, RPA3, DYNC1I2, ATR, DBR1, GMPS, EIF4E, PSMC2, SF1, CDC16, GINS1, RPS4X, WDR75, PSMD11, MCM2, CCT8, POLR2B, RPL7, PELO, CDK1,
AURKB, SNAP23, RPL15, PMPCB, SRSF3, PSMB6, POLR3B, MED11, SPC25, CCNK, QARS1, AQR, MAGOH, PUF60, RPS11, EIF2B2, CSNK1A1, TRNT1, LAS1L, MED20, SNRPF, TOPBP1, YARS1, RBM14, MDN1,
DHDDS, NIFK, SRSF1, RBBP8, WRN, PHB1, RPS5, SDAD1, GTF2E1, MAK16, RPL17, FARSB, HYPK, GNL2, CDT1, POLR3A, ISY1, SLU7, EIF3F, ARMC7, PSMA5, RPS8, NPLOC4, PLK4, ERCC3,
LSM5, RPS19, TARS1, GNL3, ACTR10, DTYMK, CPSF3, NARS1, RPLP1, PSMC6, GTF2E2, GTPBP4, ATP6V1B2, RRM1, EIF3B, MCM7, HEATR1, TXNL4B, RPA1, SRRT, PRELID1, SRSF2, FIP1L1, TICRR, SF3A3,
STXBP3, UFD1, PSMD6, PSMA2, VPS28, SDE2, COPB1, RAD51C, CDK9, HNRNPK, PCID2, NCBP2, BIRC5, LSM3, VIRMA, RANGAP1, GINS2, CMPK1, PSMC3, SUPT5H, COPS6, RACGAP1, MED31, UBE2M, H2BC3,
UBA52, GSPT1, LSM2, GRB2, CWC22, SEC61A1, DDX39B, YRDC, YBX1, CDC20, PSMC4, WEE1, SNRPB, POLR1F, RRN3, NEDD8, CFAP298, RTF2, RPS18, NAA50, RAD51, NOP56, CHMP2A, GPKOW, EIF2B3,
PSMA7, ADSL, SEM1, DDX54, UTP6, PSMB5, MED4, SSU72, MED6, GTF2A2, MCM3AP, BCL2L1, RPL36A, CRNKL1, PCYT1A, HSPA9, SAP30BP, COPS5, HSPE1, ALG1L1P, POLR2F, RPS13, COPG1, CDC26, CLP1,
POLR3K, KPNB1, LSM7, KCMF1, EFTUD2, KARS1, HAUS1, DUT, POLR2H, KIF23, NUDT21, HAUS4, RBBP5, STX4, BCAS2, HAUS6, RSL1D1, LUC7L3, SBDS, SNW1, TRMT112, SART3, HMGCS1, CIAO3, CDC7,
TAF1B, RFC3, NSL1, WDR46, RFC4, TRAPPC3, SACM1L, EXOSC9, ALYREF, RUVBL2, SPCS3, VPS25, CHEK1, PAFAH1B1, RPL13A, CDC123, ISCU, SDHC, U2AF1, ARCN1, RHEB, ARF4, KANSL2, INTS7, WDR3,
CTDP1, USP7, TUBGCP4, FBXO5, CARS1, COPZ1, RFC5, POLA2, PPIL2, THOC7, POLR2C, LARS1, POLR2L, SPDL1, ABCB7, CTCF, CENPK, PSMA1, TOP1, GPN2, CTR9, AAMP, INTS11, DONSON, SNAPC3,
RPS27A, FCF1, PDCD7, CDC5L, TAF6, EIF3M, WDR43, POLR2E, TMED10, COPA, SLC9B1, CDC45, WDR70, RPL26, PSMD2, RRM2, SNRPB2, RPA2, CWF19L1, CDC73, POLR3H, FAM50A, NUBP1, TTC27, USPL1,
OPA1, ZBTB35, SKIC8, NSF, EEF2, CHAF1B, MCM5, NUP85, MRPL34, TOP3A, POLR3E, MED27, RBM25, SRSF7, TRAPPC8, PSMB4, ATP6V1E1, ARIH1, UROD, TFIP11, RAE1, IPO13, PKMYT1, LCE2A, XRN2,
YJU2, PSMD14, RPL22, SYF2, STEEP1, NOP16, ARL2, EIF2S2, CHMP6, CCDC59, PAK1IP1, EIF2B4, KAT8, LSG1, SMC4, PRPF8, PTPN11, RPSA, DDX20, PLGLB2, AKIRIN2, SNRNP25, C12orf75, NUS1, UBE2I,
POLR2K, RPLP2, EIF3D, H2AC14, RPS24, TSG101, PREB, PRC1, KIN, SNRNP27, TOP2A, ACTL6A, MEPCE, SRBD1, MARCHF5, FARSA, SNRPD2, FECH, TRAPPC2, TXNL4A, EIF3CL, POLR3F, RPL19, PAM16, CENPN,
MTBP, HDAC1, MTREX, TUBGCP3, TMA7, ISY1-RAB43, NKAP, U2SURP, VCY, RRP15, NPIPA5, SNAPC1, RAD17, RABGGTB, EEF1A1, CDCA5, POLR2D, RBM10, UBA1, CENPW, NUCLEOLIN, DENR, RSL24D1, HTATSF1, RPL35,
RAMAC, GBF1, PRPF3, LSM4, CKAP5, USP39, H2BC9, NPM1, BYSL, EIF5, PPAN, GARS1, NUP214, EIF4A3, MED28, GINS4, EIF3I, RPL14, CCT7, LCE1A, EEF1B2, INTS9, SAE1, POLR2I, PYROXD1,
H2BC4, CHMP5, MPHOSPH10, NHP2, MCM4, SF3B4, SEC61G, ZCCHC9, RBBP4, PNPT1, PRMT1, RPN1, NAPA, DDB1, SF3A1, MCM3, RPL7L1, RPL18, BUB3, SNAPC4, ANKLE2, DDX59, NAMPT, EWSR1, NUP155,
EIF2S3, SF3B2, GRPEL1, ATP6AP1, CRCP, PSMG4, XRCC5, WARS1, DDX41, MCM6, TUBB, YKT6, RPS16, NRDE2, DDOST, ALG2, ETF1, DHX8, RRP1, PRAMEF6, HCFC1, RNF20, INO80B, RNF113A, CUL3,
RBBP6, PSMB7, FBL, DHFR2, PRKRIP1, WAC, RCC1, SYMPK, DHX35, DHX15, RCL1, MFN2, NOP14, DHX37, CDC42, THOC3, ATP6V1G1, AHCTF1, RMP64, INTS4, RRP9, DDX47, RNPC3, ATP6V1D, TBC1D3F,
WDR18, PPIL4, DKC1, POLA1, SMC6, UTP25, HAUS3, BRIX1, GUK1, TAF7, U2AF2, SGO1, EIF3A, YJU2B, HAUS7, PCF11, RPP38, POLR2G, RUVBL1, BRD2, DDX10, SF3A2, TANGO6, MED17, RPS9,
UTP15, NCAPG, ATP1A1, WDR25, SETD1A, UTP11, EIF6, PSMD3, TARDBP, PSMA4, HSPA8, CDK7, WDR82, PPIE, ZRSR2, FKBP1A, TBL3, BET1, NUP133, TAF1, ICE1, RAD1, TERF1, YAE1, PCBP1,
THOC5, PSMD13, ANAPC4, NUP93, NDUFB9, CACTIN, CENPA, SPOUT1, PPP1CB, POLD2, MASTL, TUBG1, BRF2, ISG20L2, TUT1, KRTAP5-10, MED7, CCNA2, NAT10, RABL2A, TONSL, RPAP2, RNPS1, TBCD, ZWINT,
SSRP1, BCCIP, NSA2, TUBGCP5, POP5, DNM2, NOM1, H2AC16, TP53RK, PSMG3, POLQ, RNMT, EIF2B5, NUF2, EIF1, METTL16, POLR1C, RPL37, TXN, CLNS1A, HJURP, SFPQ, PWP2, TEX10, INTS2,
PSMD7, RACK1, DNAJC17, CENPC, BMS1, KNL1, LETM1, PPP1R7, NOL6, STX18, FNTA, SMC3, POLE2, PTTG1, UROS, MIS18BP1, COPS8, RPS6, KRTAP5-6, NIP7, H3-4, PSMB2, DCTN3, URI1, ERCC2,
SON, NOL7, ELL, UQCRH, RAB28, AATF, VTI1B, SRP68, SCFD1, CENPM, NCBP1, USP37, ATP6V1H, INCENP, ZNF407, PRMT5, GEMIN4, MRPS21, ZNG1C, SNAPC2, PHAX, PPP1R11, INTS8, BCLAF1, VARS1,
LONP1, EIF2S1, TRIM49D1, POLR1B, ANAPC5, CDC6, METTL14, CIAPIN1, DCTN6, NOL9, ORC1, PWP1, CCDC86, RPL27, UBA2, TIMM44, RIOK2, HUS1, AARS1, AFG3L2, MCTS1, RIOK1, SAP18, GTF3A, CHAF1A,
HNRNPU, EXOSC3, WDR36, NDC80, NUP50, TUBGCP6, COX20, SAMM50, C9orf78, CCNH, ELOC, RPP14, TSR2, COQ4, GOLGA6A, DHX38, HDAC3, RBM17, KIF18A, INTS1, ZNG1A, RBMX2, YY1, LTV1, LIN52,
RPS10, PGAM4, ANKRD49, SMNDC1, PGGT1B, LDHA, PRPF39, EXOC3, ATRIP, FSAF1, KIF14, NOL10, DNAJC19, RHOQ, DSCR4, COPS2, ILF2, FEN1, EIF3C, UBAP1, ZBTB17, NAA38, ELAC2, RPL38, TSLIG1,
SRCAP, TUBGCP2, SS18L2, UFC1, DDX6, UBTF, GOSR2, FBXW11, H2BC6, RPS15A, GPN1, ATP6V1C1, AK6, ADSS2, TIMM23, PNN, SEC13, CDC40, CNOT1, TOMM40, PSMD1, IFITM3, TPX2, BACC1, CPSF2,
H2BC11, ATP5F1A, TMA16, NUP43, MVK, EIF4G2, ZMAT5, CLSPN, NVL, TFRC, MED21, CCT5, GTF2A1, DHX16, CLASRP, DCTN5, AFG2B, ESS2, UQCRFS1, RPS2, SNRNP40, THOC1, MCL1, BTBD7, POLR3C,
ZPR1, MCRS1, PMPCA, UXT, POLR2M, LAMTOR3, DDX49, DNAJC8, CIAO2B, RPF1, PELP1, DUXA, POLD3, NAA20, PISD, PSMC1, RBMXL1, RPLP0, GTF3C1, TRIM48, PDRG1, POLR1H, PRPF38B, PIK3C3, MAGOHB,
CENPI, TAF1A, FAM204A, UBE2C, LYRM4, SENP6, ANAPC2, SUPT16H, POLE, SNRNP70, RAB10, H2AC6, BRAT1, CSTF3, DCLRE1B, STIL, NSMCE3, SPRTN, ISCA1, GRWD1, COPRS, EXOSC7, SUDS3, PRPF6, DNTTIP2,
OGT, ACTR6, TRAPPC11, RNGTT, AFG2A, TRIAP1, RMP24, IMPDH2, GMNN, BUD23, H2BC13, PPIL1, RFC2, RPL35A, POTEM, UTP18, EIF2B1, EXOSC8, TAF1C, NLE1, GPS1, POP1, HMGA1, DPY30, TIMM9,
GNB1L, PPP1R10, FPGS, SLC7A6OS, GTF2H2C, ELOB, NUDC, YAP1, SRPRB, CRKL, ZC3H8, NPAT, 729574, DAD1, CCT3, RPAP3, H2AJ, MED14, IK, RRP7A, INO80, OTOP1, ANKRD17, OLA1, TIMM13,
CHERP, AP2S1, EFR3A, ORC5, UBE2L3, EFL1, KRTAP5-1, THAP1, DDX27, WDR5, NAA15, DSN1, ALG1, BOP1, MRPL36, DMAP1, PRPF40A, HNRNPC, NRF1, KRTAP4-11, BUB1B, PDPK1, PFDN2, RBM18, UTP20,
CDK11A, USP10, MZT1, TRIM49, CIRSR, HAUS5, PES1, STRAP, FAM25A, GTF2F1, CDC37, POMP, PPP1R12A, SSB, DNAJA3, TGS1, CTPS1, COPE, MT1E, NAA10, TRPM7, POM121C, NUP98, NOC2L, ACACA,
YWHAE, ZNF285, NMD3, LCE2C, UBB, LCE1F, PLRG1, ATP6V0B, RARS1, KRTAP5-3, HMGCR, NUFIP1, ATXN10, ESF1, TUBA1C, RPL28, ORC3, APIP, RPAP1, MPHOSPH6, EXOSC4, CHCHD4, KLF5, MRPL37, NMT1,
NHLRC2, PCBP2, MAP1LC3B, RAD21, PABPN1, CENPL, GTF3C4, EXOSC5, TAF12, NUP205, ZNF207, CMC1, NUP153, NELFCD, MAD2L1BP, SPCS2, ISCA2, PPP2R2A, RINT1, SMARCE1, ALDOA, PSMB1, AGR2, ING3, MIMS1,
TNPO3, GGTLC2, SLC25A38, POTEJ, BNIP3, PLA2G10, HSPA5, RBM48, TRAPPC1, DNM1L, MYC, DDX24, EIF3J, COIL, ANAPC11, AURKA, KRR1, MMS22L, PPP4C, MED9, MRPL41, EXOSC2, SMS, ABT1, MTPAP,
SMARCA5, TMEM258, INTS12, NOP53, POP4, SMC5, WDR1, GPATCH1, MAPRE1, TCP1, DAP, FAR2, MRPL45, POU5F1, PSMD4, SLC25A5, LCE2B, NAE1, NOPCHAP1, H2AC17, AP3S1, BUD31, PNISR, LIN9, IER3IP1,
KRAS, FCGR1BP, MTRF1L, DDX18, ZNF830, KRTAP4-2, COG3, PTMS, SUCLA2, NOP10, COX7C, EXOSC6, METTL15, CNOT4, RGS13, PGK1, CINP, MRPL48, KRT8, IMP4, TTF1, COXFA4, TRAPPC5, EIF3G, GART,
PTMA, PPA1, ATP5F1D, SASS6, DNAJC11, CIAO2A, MCCD1, NMNAT1, CPOX, TMC2, CSNK2B, MRPS5, CRTC2, RPL24, NUP62, TTK, ZNF98, CHKA, NOL12, EIF1AX, RPP40, FAM32A, ARPP19, NDUFB7, CDCA8,
GRAP, LYRM2, WDR12, KRTAP12-4, IMMT, RALBP1, EIF4A1, GEMIN2, ELOVL4, WBP1, LIAS, SAFB, CEP85, TIMELESS, TXNDC9, TCEAL7, SDHD, SLBP, COX7B, ATP5PD, RPL22L1, MYBBP1A, FKBPL, SRP9, PABPC1,
ARGLU1, SRP14, SRFBP1, TRNAU1AP, UQCR10, TIMM10, RBM28, WDR77, SLC39A7, NUBP2, PPP1R8, PIK3R4, ZNF574, EEF1G, NOC4L, TCOF1, GEMIN7, SCG5, ENY2, MED10, SMC2, H2AC15, NDUFB10, TAF2, POTEI,
FOXA1, ACTR2, ATP5MG, YWHAZ, DAP3, MPPE1, COX19, DDX51, BTF3L4, TPRKB, UTP4, DPY19L4, SUGP1, GTF3C2, PIGY, MCMBP, SMARCB1, CNOT9, H2BC8, POT1, HAUS8, MAP2K5, NFYC, TMEM183A, RTF1,
TBCA, RNASEK, SLIRP, PDCL2, BRAP, GMPPB, ACSL3, DGCR8, SVBP, BOLA3, URB2, MYL12A, NCAPD2, MT1B, KDM2A, MIX23, NGDN, DPH3, CEBPZ, RBM8A, BUB1, TTI2, ARMC10, MRPL58, PRCC,
TTC4, NOLC1, RPL26L1, DYNC1H1, CRLS1, KRTAP5-11, YTHDC1, AZGP1, GML, ALG10B, CAPZB, SRSF6, CFAP20, CTNNBL1, UBA3, ZNHIT6, UBA5, BUD13, SUPT6H, DDX46, RPRD1A, ZNF431, UBE2NL, SSX2, AMD1,
SUGT1, USP17L5, HMGN1, TFDP1, GINS3, VPS16, USP1, EBPL, CHCHD3, ALG11, CWF19L2, PPP1CA, MMS19, RBM39, RPS6KB1, GGTLC1, CNOT7, DYNLRB1, TRMT5, RPL4, PPP1R15B, UBE2V1, CPSF1, HNF1A, IDI1,
POLR1G, VPS72, TRAPPC13, PMF1-BGLAP, ACIN1, SLC4A7, PPP4R3A, UBE2S, ILF3, TFAM, ZNF335, EIF4G1, KRTAP9-4, DBF4, ESCO2, MRPS33, ATP2A2, MSL1, SOFU1, MED30, ERVW-1, ASH2L, SLC25A3, SLC7A1, MRPS28,
COPS3, PSMD12, EXOC4, PDE12, MRPL23, DROSHA, DDX52, APOBEC4, KLF16, SCGB1C1, HEPN1, OGDH, MRPS22, MIB1, GNL3L, KIAA1143, VPS13D, ZNF705D, TSEN34, AKR1B15, MRPL50, TOMM20, FAM91A1, MCM10, LSM6,
CDK12, FDPS, MAGED4B, EGR2, RPL10, CIT, MIS12, PIK3CB, H2AZ1, TTC19, SPANXA2, NAPG, TRA2B, BARD1, H2AC25, DNAJA1, MPHOSPH8, POLR1A, ATP5PO, KRTAP21-1, SLC19A2, GOT2, IGLON5, BZW1, ATP5PB,
NDUFA5, ZNF212, PRAC1, SPANXN2, PRPF18, THAP5, EXOC1, TXNRD1, SNRNP200, KRTAP19-6, PRP4K, PRIM1, TCF7L2, WARS2, ITGA1, PFDN1, IQCB1, XRCC3, PAK2, SEC63, CYCS, DYNLL1, ERCC6-PGBD3, TAS2R10, TWF1,
RCN1, FAAP24, CLK2, NOTCH2NLA, WDHD1, POP7, RAP1B, RMI1, AHCY, HNRNPM, CRIPT, AP2M1, SIGLEC7, PCMTD2, C19orf53, GEMIN6, MARS1, SNRPC, ITPK1, GTF3C3, RTTN, XRCC2, KEAP1, CDC23, INTS13,
RAD9A, RFK, ATP5MGL, POM121, TLK2, EAPP, HNRNPH1, DTWD1, RCOR1, EIF5A, GLE1, HBS1L, NCOA6, CSTF1, SCD, URB1, EIF4E2, INTS10, SEC61B, TIMMDC1, CCNYL1, BNIP1, TRRAP, EIF5AL1, RPP30,
WDR55, TIPARP, NDUFC2, UBE2K, NELFB, RBM19, RBL1, MRPS25, PARL, ATP6V1F, PIK3CA, MRPL3, NDUFB1, OSBP, ZNF492, EBNA1BP2, CAD, CD3D, TAX1BP3, RSPH9, GTF3C5, RPL23A, NCAPG2, BANF1, MYH9

Screen: Cell-essential genes in 23132/87
Genes with a Scaled Bayesian Factor (BF) greater than 0 were identified as fitness genes (hits) for this cell line in this CRISPR screen. The modified BAGEL analysis computed gene-level BFs by the sgRNAs by averaging them instead of summing them. A 5% FDR threshold was used.
Cells: 23132/87 (Gastric Adenocarcinoma Cell Line)
Setup: Timecourse, 14 Days
Phenotype: cell proliferation
